# LJP006 SKBR3 24H-geldanamycin-1.11

Organism: Homo sapiens
Source: Enrichr library LINCS L1000 Chem Pert
Set type: genes differentially expressed after treatment with a drug or compound
Resource: https://clue.io/

Up-regulated or higher (75):
- ABAT (4-aminobutyrate aminotransferase)
- ACSM3 (acyl-CoA synthetase medium chain family member 3)
- AFF1 (ALF transcription elongation factor 1)
- AGR2 (anterior gradient 2, protein disulphide isomerase family member)
- ALDH8A1 (aldehyde dehydrogenase 8 family member A1)
- ANKMY2 (ankyrin repeat and MYND domain containing 2)
- BAG3 (BAG cochaperone 3)
- C1QB (complement C1q B chain)
- CCNG1 (cyclin G1)
- CDH1 (cadherin 1)
- CGA (glycoprotein hormones, alpha polypeptide)
- CITED2 (Cbp/p300 interacting transactivator with ED-rich tail 2)
- COBL (cordon-bleu WH2 repeat protein)
- COBLL1 (cordon-bleu WH2 repeat protein like 1)
- CPD (carboxypeptidase D)
- CRYAB (crystallin alpha B)
- CRYZ (crystallin zeta)
- CXCL12 (C-X-C motif chemokine ligand 12)
- DDC (dopa decarboxylase)
- DLK1 (delta like non-canonical Notch ligand 1)
- DNAJB1 (DnaJ heat shock protein family (Hsp40) member B1)
- DNASE1L3 (deoxyribonuclease 1L3)
- EGF (epidermal growth factor)
- EGFR (epidermal growth factor receptor)
- EIF3F (eukaryotic translation initiation factor 3 subunit F)
- ENPP2 (ectonucleotide pyrophosphatase/phosphodiesterase 2)
- EPCAM (epithelial cell adhesion molecule)
- ERBB4 (erb-b2 receptor tyrosine kinase 4)
- FABP1 (fatty acid binding protein 1)
- FAM13A (family with sequence similarity 13 member A)
- FNBP1 (formin binding protein 1)
- FOXJ3 (forkhead box J3)
- FXR1 (FMR1 autosomal homolog 1)
- GAGE3
- GPATCH8 (G-patch domain containing 8)
- HAL (histidine ammonia-lyase)
- HSPA1A (heat shock protein family A (Hsp70) member 1A)
- HSPA2 (heat shock protein family A (Hsp70) member 2)
- HSPA6 (heat shock protein family A (Hsp70) member 6)
- HSPB8 (heat shock protein family B (small) member 8)
- HSPD1 (heat shock protein family D (Hsp60) member 1)
- IFITM2 (interferon induced transmembrane protein 2)
- IGFBP4 (insulin like growth factor binding protein 4)
- JMJD6 (jumonji domain containing 6, arginine demethylase and lysine hydroxylase)
- KNG1 (kininogen 1)
- MAN2B1 (mannosidase alpha class 2B member 1)
- MFAP5 (microfibril associated protein 5)
- NBR1 (NBR1 autophagy cargo receptor)
- OBSL1 (obscurin like cytoskeletal adaptor 1)
- OGDHL (oxoglutarate dehydrogenase L)
- OSBPL9 (oxysterol binding protein like 9)
- PBLD (phenazine biosynthesis like protein domain containing)
- PDCD4 (programmed cell death 4)
- PDZK1 (PDZ domain containing 1)
- PLA1A (phospholipase A1 member A)
- PRAME (PRAME nuclear receptor transcriptional regulator)
- PVALB (parvalbumin)
- QPRT (quinolinate phosphoribosyltransferase)
- RELN (reelin)
- RHOBTB3 (Rho related BTB domain containing 3)
- RPS26 (ribosomal protein S26)
- SCG5 (secretogranin V)
- SCGB1D2 (secretoglobin family 1D member 2)
- SELENOP (selenoprotein P)
- SLC35A3 (solute carrier family 35 member A3)
- SLC3A1 (solute carrier family 3 member 1)
- TENT5A (terminal nucleotidyltransferase 5A)
- TFPI2 (tissue factor pathway inhibitor 2)
- TMEM176A (transmembrane protein 176A)
- TMT1A (thiol methyltransferase 1A)
- TOB1 (transducer of ERBB2, 1)
- TOMM34 (translocase of outer mitochondrial membrane 34)
- TXNIP (thioredoxin interacting protein)
- USP9X (ubiquitin specific peptidase 9 X-linked)
- XBP1 (X-box binding protein 1)

Down-regulated or lower (50):
- ABCB6 (ATP binding cassette subfamily B member 6 (LAN blood group))
- ATF3 (activating transcription factor 3)
- BGN (biglycan)
- CCL5 (C-C motif chemokine ligand 5)
- CCN2 (cellular communication network factor 2)
- CD52 (CD52 molecule)
- CHI3L1 (chitinase 3 like 1)
- CKLF (chemokine like factor)
- CORO1A (coronin 1A)
- CXADR (CXADR cell adhesion molecule)
- CXCL8 (C-X-C motif chemokine ligand 8)
- CYP1B1 (cytochrome P450 family 1 subfamily B member 1)
- DSCC1 (DNA replication and sister chromatid cohesion 1)
- DTL (denticleless E3 ubiquitin protein ligase adapter)
- EIF5A (eukaryotic translation initiation factor 5A)
- FABP4 (fatty acid binding protein 4)
- FABP5 (fatty acid binding protein 5)
- FOSB (FosB proto-oncogene, AP-1 transcription factor subunit)
- ID2 (inhibitor of DNA binding 2)
- ID3 (inhibitor of DNA binding 3)
- IER3 (immediate early response 3)
- IFRD2 (interferon related developmental regulator 2)
- INHBA (inhibin subunit beta A)
- JAG1 (jagged canonical Notch ligand 1)
- KLF4 (KLF transcription factor 4)
- LGALS1 (galectin 1)
- LMCD1 (LIM and cysteine rich domains 1)
- MMD (monocyte to macrophage differentiation associated)
- MYBL2 (MYB proto-oncogene like 2)
- NFKBIA (NFKB inhibitor alpha)
- NQO1 (NAD(P)H quinone dehydrogenase 1)
- OSBPL10 (oxysterol binding protein like 10)
- PEA15 (proliferation and apoptosis adaptor protein 15)
- PIEZO1 (piezo type mechanosensitive ion channel component 1 (Er blood group))
- POLE2 (DNA polymerase epsilon 2, accessory subunit)
- PRKCD (protein kinase C delta)
- PYCR1 (pyrroline-5-carboxylate reductase 1)
- RELB (RELB proto-oncogene, NF-kB subunit)
- RGCC (regulator of cell cycle)
- S100A9 (S100 calcium binding protein A9)
- SERPINE1 (serpin family E member 1)
- SLC5A6 (solute carrier family 5 member 6)
- SLC7A11 (solute carrier family 7 member 11)
- SMAD7 (SMAD family member 7)
- SULF1 (sulfatase 1)
- TGFBI (transforming growth factor beta induced)
- TM4SF1 (transmembrane 4 L six family member 1)
- TUBB4B (tubulin beta 4B class IVb)
- WWTR1 (WW domain containing transcription regulator 1)
- YBX3 (Y-box binding protein 3)
